Organism: Rattus norvegicus
Source: Enrichr library DrugMatrix
Set type: genes differentially expressed in rat or human cells and tissues after a compound
Resource: https://ntp.niehs.nih.gov/drugmatrix/

Up-regulated or higher (299):
Glod5, Sec23b, Vps25, LOC690257, Psma1, Map2k5, Tnfrsf12a, Rnh1, Cox17, Larp4b, Fcf1, Alb, Phb2, Ccng1, Sft2d1, Fkbp11, Etf1, Ybx3, Arfrp1, Mrps35, Hspa5, Ldhal1, Sod2, Agt, Dnlz,
Slc2a1, Pon1, Ube2f, Tmem11, Slc17a5, Exosc7, LOC302085, Lars1, Actr10, Cyp2e1, Cdc42, Rab21, Psmb3, Rpf2, Mrps18a, Ngdn, Psma5, Anapc11, Dnajb9, Wfdc2, Naxd, Tubb4b, Pck1, Med10, Ninj1,
Emc2, Map2k1, Hip1r, Rbm3, Mrpl9, Adm, Aasdhppt, Pelo, Cisd3, Npm1, Dot1l, Acy1, Prelid1, Btg2, Eef1b2, Fbl, Rps3a, Trappc5, Psma6, Srxn1, Manf, Tmem256, Bri3, Shmt2, Cxcl1,
Smim7, Cnppd1, Gar1, Tsku, Ptpn11, Lypla2, Adprs, Hrg, Vdac3, Pdk1, Cuta, Slc3a2, Stx4, Cxcl9, Swi5, A2m, Egln1, Mrpl53, Sc5d, Pfdn1, Apoc1, Guk1, Ppa1, C18h18orf32, Rab11fip5,
Mthfd2, Atp6v1c1, Hspe1, Nme2, Srm, Eif4ebp1, Uap1l1, Fdx2, Apoa1, Tmbim6, Hikeshi, Adh1c, Tfrc, Mrpl30, Higd1a, Psmb7, Polr2f, Pdrg1, Cpb2, Tmem254, Rbm10, Atg101, Ciao2b, Creld1, Nob1,
Pum3, Wdr12, Psma2, Raly, Nsa2, Rad23b, Timm8a1, Mrps18b, Fetub, Rbbp6, Eef1e1, Rps10, Furin, Cox7a2l, Usp5, Nit1, Zwint, Manba, Atp5mc3, Ndufb5, Pmpca, Bag2, Slc16a3, Stbd1, Cycs,
Sec11a, Gtf2h5, Commd8, Pgap6, Itih4, Timm17a, Zfp330, Dnase2b, P4ha2, Cope, Rpsa, Pdia3, Hspb8, Atp6v0b, Npc2, Rpl10a, Chchd4, Sft2d2, Hprt1, Gadd45a, Ppp2ca, Tcp1, Rab11a, Rps6, Eif2s1,
Psmd12, Ldha, Prps1, Bola1, Spcs3, Timm13, Dio3, Gars1, Psmd13, Rps20, Oser1, Jkamp, Ifrd1, Rpl12, Rpl23, Pole4, Tmem128, Rpl6, Cd63, Cyp3a18, Atf3, Rnasek, Eif4e2, RGD1563521, Nploc4,
Mrto4, Lgals3, Degs1, Trappc13, Epcam, LOC100912041, Psmc2, Txn1, Lsm14a, Tars1, Wbp2, Fam162a, G0s2, Ero1a, Serpina3c, Rpp14, Serp1, Osgin1, Grn, Cyp1a2, Fkbp1a, Fbxo7, Cdv3l1, Serpina3m, Odc1,
Isca2, Ethe1, Cd14, Herpud1, Slc35f5, Tmem147, Pmm2, Sult1e1, Nxt1, Ube2j1, Slc22a1, Lsm8, Arfgap3, Rnps1, Atp6v1f, Serpina3n, Mgmt, Glmp, Smox, Dennd5a, Ssr2, Stk10, Tarbp2, Emc6, Sec22b,
RGD1565157, Nme1, Nupr1, Chmp5, Abhd2, Fmnl3, Sars1, Cks2, Atp5mc1, Fabp1, Micos10, Depp1, Fosl1, Lamtor1, Tmem248, Ostf1, Srsf5, Tsen15, Isg20l1, Vtn, Bsg, Rnaset2, Bzw1, Sec11c, Cdkn1a,
Tfg, Ndrg1, Smim14, Pgk1, Uso1, P4hb, Ndufb11, Psmc4, Junb, Vdac2, Anxa5, Phlda3, Dars1, Hadhb, Fam32a, Pfdn2, Wdr54, Pgam1, Mrfap1, Dynll2, Comt, Tes, RGD1561181, Rsad2

Down-regulated or lower (301):
Acaa2, Acadl, Acta2, Adi1, Adora3, Adtrp, Afg3l2, Agrn, Akr1c14, Akr7a3, Alad, Alcam, Aldh3a2, Anp32a, Ap2m1, Apcs, Apoa2, Arf4, Atp5f1a, Atp5f1d, Atp5mf, Atp5po, Avpr1a, Baat, Bach1,
Bkgd, Btbd2, Btf3, Bud31, C13h1orf115, C2, C9, Ca3, Cacul1, Calm2, Calm3, Carhsp1, Cavin3, Cbr4, Ccl2, Ccl6, Ccni, Ccz1, Cd1d1, Cd276, Cd74, Cdc50a, Cdh17, Cdipt, Cfap20,
Cfl1, Cideb, Cisd1, Clu, Cnih4, Cnot8, Cnp, Col18a1, Copb2, Cops6, Copz1, Cox5a, Cp, Cpn1, Cpne3, Cr1l, Crb3, Creg1, Crym, Cth, Ctsc, Cxcl16, Cxxc5, Cyp2c22, Ddx6,
Dhrs1, Dstn, Dus1l, Dync1li2, Eci3, Ei24, Eif4a1, Emc10, Emc3, Enpp1, Ephx1, Ergic1, Exosc4, F5, Fbxo9, Fbxw5, Flna, Fth1, G3bp2, Gbe1, Gc, Gclm, Gda, Glyatl2, Gpnmb,
Gsta2, Gstm1, Gsta3, Gstp1, Gstt3, Gusb, Gypc, Hadh, Havcr1, Hcfc1r1, Higd2a, Hmga2, Hmgn1, Hmgn3, Hmox1, Hnrnpa1, Hnrnpm, Hp, Hsd17b6, Hspa8, Ilk, Itih3, Itm2c, Itpa, Kat2b, Kcna2,
Khk, Kmt5a, Lamtor2, Lhpp, LOC100910973, LOC120101643, LOC120102456, LOC685548, Ltap1, Lurap1l, Mal2, Maob, Mfge8, Mgat1, Mpc1, Mpp1, Mpst, Mrpl16, Mrpl17, Mrpl18, Mrpl41, Mrps7, Mtarc2, Mtpn, Mxd4,
Myadm, Myh9, Ndufb10, Ndufb8, Nedd4, Nfe2l2, Nipsnap3a, Nlgn2, Nme3, Nptxr, Nqo1, Nrep, Nsdhl, Nudt16l1, Oas1k, Orm1, Pabir1, Pah, Paics, Palm2akap2, Pawr, Pdia5, Pdlim1, Pecr, Perp,
Pgrmc1, Pigr, Pkdcc, Pkp2, Plbd2, Plin3, Plpbp, Popdc2, Ppfibp1, Prdx1, Prkci, Prkd3, Prkra, Psmb10, Psmb9, Psme1, Psme2, Ptcd3, Ptgr1, Pts, Qprt, Rab17, Rab5if, Rack1, Rarres2,
Rbbp7, Rbm8a, Rbp1, Reep6, RGD1564906, Rhoa, Rhoc, Rnase4, Rnf128, Rnls, Rpl10, Rpl29, Rpl32, Rps15, Rps17, Rps19, Rps8, RT1-Da, S100a16, Scp2, Sdhd, Secisbp2l, Selenbp1, Selenof, Selenop,
Selenow, Sephs2, Serpina10, Serpinb9, Sf3b2, Sh3bgr, Shfl, Slc2a2, Slc39a4, Slc40a1, Slc48a1, Slc4a4, Slpi, Snrpel1, Snw1, Sod1, Sorbs2, Sox4, Sparc, Sptbn1, Sqor, Stap2, Stard10, Stt3b, Sult1a1,
Tacr1, Tagln, Tbca, Tcea3, Tceal8, Tceal9, Tgm2, Tgoln2, Timm23, Tm4sf4, Tmed10, Tmed2, Tmed7, Tmed9, Tmem134, Tmem14c, Tmem176a, Tmem205, Tmem223, Tmem50a, Tpt1, Tsc22d1, Tsen34, Txndc15, Tyrobp,
Ubl3, Ubqln1, Ugdh, Ugp2, UGT1A6, Ugt2b15, Upb1, Uqcrc2, Uqcrh, Urah, Urod, Usp3, Usp33, Vmp1, Vps29, Wdr1, Wdr11, Wsb2, Xpo1, Xpo7, Yipf1, Ythdf3, Ywhah, Zfp36l1, Zmat2

Gene list: Paraquat Dichloride-650 uM in DMSO-Rat-Primary rat hepatocytes-1d
